Organism: Homo sapiens
Source: Enrichr library RNAseq Automatic GEO Signatures Human
Set type: genes differentially expressed between conditions of a GEO RNA-seq study

Up-regulated or higher (250):
ABCB1 ABHD5 AC009299.4 ADK ADNP2 AEN ANKRD42 ANO2 ANTXR2 AP5Z1 ARC ATF3 ATF4 ATG101 ATOSB ATOX1 ATP1B3 ATP6V0B ATP6V0D1 ATP6V1D AUP1 BAG1 BDH1 BUD23 BYSL
C1QBP C3orf52 CA13 CAPN2 CARS1 CCDC86 CD44 CD82 CDKN1A CH507-9B2.5 CHST11 CLUH CORO2B CTNNAL1 DCAF13 DCLK1 DDIT3 DDX18 DDX21 DHX37 DNAJC2 DNMBP DNTTIP2 DOCK4 DPH2
DUSP5 EAF1 EBNA1BP2 EGR1 EHD1 EIF2S1 EIF3B EIF3I EIF3J EIF5 EIF6 ELOVL1 EMC3 EPHA2 ERICH1 ERN1 ETF1 FKBP1A FLG FLNC FOSL1 FOXP2 GADD45A GARS1 GDPD5
GEM GFPT2 GLRX3 GPATCH11 GPR137B GRPEL1 GRWD1 GSPT1 H2BC12 HBEGF HK2 HM13 HMGCS1 HMOX1 HMOX2 HSP90AB1 HSPA4 HSPA9 HSPD1 HSPH1 IL11 IMP4 IPO4 ITGA5 ITGA6
ITPRIP JAM3 KATNBL1 KIF1A KLHL18 KLHL21 KLK6 LAMB3 LAMC2 LAYN LCP1 LPCAT1 LRRC59 LRRC8E MAFF MAP1LC3B MAP2K1 MAP2K3 MET MGAT5 MIMS1 MMP3 MRPL15 MRPS2 MRPS30
MRTO4 MYH15 MYO7A NAMPT NAV3 NETO1 NFKB2 NFKBIB NFKBIE NME1 NOC2L NOC3L NOL6 NOP16 NOP2 NOP56 NPM3 NRG1 NRIP3 NSMF NSUN2 ODC1 PA2G4 PABPC4 PALD1
PALM2AKAP2 PDE4DIP PEA15 PES1 PHB1 PITHD1 PLAUR PLEKHB2 PNO1 PNP POLR3A PPIF PPP1R15A PPRC1 PSMA5 PSMD2 PSME3 PTRH2 RAB3B RAB5IF RAB7A RBM19 RELB RPLP0P2 RRP12
RRP15 RRP9 RSL1D1 S100A16 SACK1G SDC4 SEC61A1 SEMA7A SERPINE1 SESN2 SFN SH2B3 SH2D5 SH3RF2 SHMT2 SLAMF7 SLC16A1 SLC1A5 SLC35E4 SLC39A14 SLC3A2 SLC43A3 SMCR8 SMG5 SNAPC1
SNU13 SPHK1 SQSTM1 SRPRB SRXN1 SSR3 STIP1 STX3 SYNE1 SYP SYTL3 TARS1 TFRC THAP4 TINAGL1 TMEM147 TNC TNFAIP3 TNFRSF9 TPD52L2 TRIB3 TRIML2 TRMT1 TRMT6 TRPM2
TRPV3 TSR1 TUBB3 TXN UAP1 UPP1 URB1 USP36 UTP20 UTP4 VARS1 WARS1 WDR3 WDR43 WDR77 WWC1 XPO6 YARS1 YRDC ZC3H12A ZFAND2A ZNF542P ZNF697 ZNF778 ZPR1

Down-regulated or lower (250):
ABLIM1, AC013461.1, ADD3, ADGRL3, AKT3, ALDH3B1, ALDH6A1, ALDH7A1, ALPK1, AMIGO2, AMOT, ARHGAP28, ARHGEF17, ARHGEF40, ARL4C, ARPIN, ATP2B4, BCAM, BHLHE41, BICC1, BNIP3L, C1RL, CA11, CADM3, CALD1,
CBX5, CCDC80, CCN3, CCNG2, CDC25B, CDC42EP3, CDC42EP4, CDCA3, CDK14, CDKN2C, CELSR2, CENPF, CEP192, CHD3, CHD6, CILK1, CIT, CKAP2L, CKAP4, CNTRL, COL11A1, COL1A1, COL3A1, COL4A1, COL5A1,
COL5A2, CTDSP1, CTDSP2, CTNND1, CTSV, CXCL14, DAG1, DCBLD1, DCHS2, DDR1, DDR2, DENND2B, DKK3, DPYSL2, DPYSL3, EDIL3, EFEMP1, EMP1, ENC1, ERBB2, ETV6, F2RL2, FADS1, FADS2, FAM111A,
FBN1, FLNB, FOXN3, FSTL1, FXYD6, GALNT16, GCNT1, GLI1, GLI2, GNAS, GPC4, H2AZ2, H6PD, HAPLN1, HEG1, HMGB2, HMGN2, HR, IGF1R, IGFBP5, IGSF3, IQGAP3, IRF2BPL, ITGB1, ITGB8,
ITM2B, ITM2C, JADE1, JPH3, KAT6B, KIF20A, KLHL5, KRT17, L1CAM, LAMA4, LAMB1, LAMB2, LBH, LCTL, LDLRAD4, LGALS3BP, LIMCH1, LMCD1, LMNB1, LMO7, LOXL1, LOXL2, LOXL4, LRIG3, LRP1,
LTBP1, MAGED1, MAGED2, MBNL2, MBTPS1, MFAP2, MKI67, MMP2, MN1, MRC2, MTCL2, MTURN, MTUS1, MYH10, MYRF, NCAM1, NCAPD2, NCK2, NEDD9, NEURL1B, NIPSNAP1, NLGN2, NME4, NNMT, NOTCH3,
NOVA2, NPTXR, NQO1, NREP, NTM, NUAK1, NUCKS1, NUP210, NUSAP1, NYNRIN, OLFML3, OSBPL10, P3H2, PALLD, PBX1, PCOLCE, PCYOX1, PDGFRA, PDGFRB, PHLDB1, PIF1, PIM1, PLAT, PLCE1, PLCXD1,
PMEPA1, PMP22, PRICKLE1, PRKCA, PSD3, PSIP1, PTCH1, PXDN, RAB11FIP4, RAD21, RNF150, RNF213, RNF217, ROR1, RUNX1, SAPCD2, SCARB2, SDC2, SDC3, SDK1, SEMA3E, SEMA6B, SERPING1, SERTAD4, SESN3,
SH3BP5, SHROOM3, SIN3A, SLC12A7, SLC26A2, SLC35E2B, SLC38A2, SLC44A1, SMOC1, SORT1, SOX12, SOX6, SOX9, SPARC, SPTBN1, SREBF2, SSC4D, STMN1, SUN2, SYNPO, TCAF1, TCF4, TENM2, THBS1, THRA,
TIAM2, TIMELESS, TIMP2, TMSB4X, TNS3, TOP2A, TP53I3, TPM1, TRAM2, TRIB2, TRPS1, TTYH1, UACA, UCP2, USP13, VANGL1, VASH1, ZCCHC24, ZMIZ1, ZMYM3, ZNF395, ZNF608, ZNF618, ZXDA, ZXDB

Gene list: Β-Catenin Foxp2 Binding Sites GSE138938 3
Study: GSE138938
